# Vinblastine (sulfate)_NCI-H2347

Organism: Homo sapiens
Source: Harmonizome dataset Tahoe Therapeutics Tahoe 100M Perturbation Atlas
Set type: drug perturbation
Association: gene-drug perturbation associations by differential expression of gene following drug perturbation
Measurement: gene expression by RNA-seq

Vinblastine (sulfate) perturbation in NCI-H2347 cell line (Tahoe Therapeutics)

Increased expression (100):
HSP90B1, HSPA5, ELL2, SAMD4A, GRB10, PABPC1, TSC22D2, AHNAK, HSP90AB1, FNDC3B, DSPP, PLEC, ABTB2, PARP14, ZSWIM6, DTNA, TRIO, SPTBN1, APLP2, ERRFI1, ITGA2, IGFBP3, CTNNA1, DST, FAM13A,
FHIT, RYBP, SQSTM1, HSP90AA1, NAV2, MAP4K4, MYH9, ENO1, MAP4K5, CANX, UPP1, PTK2, NPM1, MACF1, FXR1, HSPA8, ERC2, HIVEP2, EGFR, MAP1B, EEF1A1, SSBP2, NAMPT, KIAA1217, NR3C2,
MYO5B, HSPA9, HNRNPU, EIF2AK2, STAT1, ABL2, GAPDH, USP53, ZFAND3, DDX60, SPAG9, RBPJ, CTNNB1, HUWE1, DCBLD2, KTN1, GBE1, PPARD, CXCL8, MKLN1, NEDD4L, DSG2, ALCAM, TXNRD1, QKI,
IQGAP1, G0S2, ASAP1, ADAM9, LHFPL2, MEF2A, DDX60L, PTPRJ, MCL1, SGMS2, AKAP13, LRBA, SIPA1L1, PLOD2, HSPD1, HILPDA, PCBP2, MYO10, CAPZA2, SP100, DYNC1H1, KHDRBS3, SMAD3, SNX9, ERO1A

Decreased expression (100):
FTL, TMSB10, TPT1, ACTG1, PTMA, FN1, SOX4, S100A6, POTEF, RPS3, RPL9, RPL35A, RPS12, IFI6, CLDN4, CSTB, LMO7, TMEM165, RPLP2, MYL12B, RPL37A, HLA-B, UQCRB, ISG15, LIMCH1,
SMURF1, MYL12A, CCND1, ITCH, RACK1, MT2A, RPL37, TPM4, IFI27, RPS19, FBXO32, RPL15, RPL31, SACK1A, RPL36AL, RPS29, RPS13, RPS17, COX6C, FAM3C, RPL30, RPL34, RPL26, COXFA4L3, MYL6,
ATP1B1, CRABP2, RPL36A, TMSB4X, RPL36, BASP1, CD9, MACC1, TMEM263, RPS24, S100A11, SEMA3A, RPS16, SLC25A3, RPS8, RPS25, MAL2, CAP1, RPS14, SREK1, RPS27, ARPC2, PLAUR, FBXO34, ZFAND6,
TM4SF1, RPL12, IFITM3, JUP, BLZF1, HMGA1, PSME2, KRT7, CNOT2, NPC2, PPP2R5E, NACA, KMT2C, HLA-A, PTPRF, CD2AP, F11R, RPL23, IFITM1, AP3B1, SEC24D, PSMA7, KHDRBS1, LOC112694756, ENO2
